Organism: Homo sapiens
Source: Enrichr library L1000 Kinase and GPCR Perturbations
Set type: genes differentially expressed after knockdown, knockout, mutation or overexpression of the named gene
Resource: https://clue.io/

Up-regulated or higher (300):
ACOX1, ADGRB2, AGAP2, AGO1, ALPI, AMDHD2, APOL3, ASCL1, ASCL3, ASGR1, ASMTL-AS1, ATF5, ATF6, ATG3, ATP6V1C1, AZGP1P1, BABAM2, BBIP1, BBS9, BCL2L10, BIRC7, BRME1, BTG2, C10orf88, C5,
CAPN9, CBX2, CCIN, CD40, CDH3, CDK5R1, CEBPE, CEP164, CEP41, CFAP74, CFDP1, CGA, CHRM4, CLCN1, CLEC4E, CLTCL1, COLQ, CORT, CREBBP, CSNK1G1, CSPG5, CYP27A1, DAP3, DCAF4, DDX3X,
DEAF1, DIRAS3, DISC1, DKK3, DLGAP4, DNAAF1, DNAAF11, DNAH17, DNAJC4, DOCK6, DSCC1, DSN1, E2F2, EIF3E, ELAC1, ENOPH1, ENOX2, ENTPD5, ENTREP2, EPCIP, EPN2, ETV5, EXTL3, F11, FBXL18,
FBXW10B, FETUB, FGF16, FGF7, FGFR3, FHIP2B, FOXK2, GABRB1, GABRB2, GABRR2, GBF1, GCK, GFER, GJA3, GK, GLB1L, GLI2, GLOD4, GNA11, GPER1, GPR137, GPR4, GPR63, GRIN1, GRM1,
GSTM5, HAP1, HCFC1, HCG4B, HCN2, HERC1, HGC6.3, HINFP, HOXA5, HOXB8, HOXD1, HROB, HS6ST1, IFT38, IGKV1-5, IL1B, IL4R, IL9R, INHBE, INO80D, INTS1, ITFG2, KATNBL1, KCNA10, KCNH1,
KCNIP1, KIAA0509, KIR2DL4, KLHL1, KLHL4, KLHL7, KRT75, LAMC2, LMAN1, LMOD1, LOC220077, LRRC14, LRRC42, LRRN2, MAP2K7, MAP3K13, MAP4K5, MAPK4, MAPK7, MAPK8, MCM3AP, MED8, MFAP5, MGAT5, MKRN7P,
MR1, MRPL41, MTERF3, MUM1, MYCT1, MYH15, NACAD, NDST3, NDUFC2, NDUFS6, NENF, NEUROG3, NFATC2IP, NFE2L2, NFKBIL1, NFRKB, NKX2-1, NLGN3, NME5, NMUR1, NOVA2, NPEPL1, NR0B2, NRSN2, ODAD2,
OR2C1, OR2H1, OSBPL7, OXCT2, P2RX2, P4HTM, PAFAH2, PALM, PAX4, PCDH12, PCK2, PDAP1, PDCD2, PDCD6, PDE4A, PDGFB, PEX16, PHAF1, PIGL, PIK3IP1, PIK3R5, PIPOX, PKD1, PLSCR2, PLXNA2,
POGZ, PPARD, PPIP5K1, PPP1R16B, PPP1R9A, PPT1, PRKCG, PRM1, PSG11, PTPN14, PTPN9, QTGAL, RAB15, RAB4B, RAI14, RAPGEF1, RASA3, RECQL5, RGN, RGS12, RGS20, RIC3, RIMS2, RNF17, RO60,
RPA4, RPAIN, RPL13, RPL14, RPL23AP32, RPL23AP53, RPL27, RPL35A, RPLP2, RPS25, RPS2P45, RTL8A, RYK, S1PR2, SARDH, SCGN, SCYL3, SDC2, SDC3, SETD3, SETD5, SIGLEC7, SIPA1L3, SIX5, SLAMF1,
SLC18A3, SLC9A3, SMAD5-AS1, SMC3, SMG6, SOX18, SOX9, SP3P, SPATA7, SPINK4, STAU2, STIM1, SYK, TACR3, TBL3, TCAF1, TCEA2, TDRD12, TDRD3, TELO2, TERT, TF, THRA, TKFC, TMEM212,
TRAPPC13, TRD, TREM2, TRIM23, TRMT1, TRPC2, TSKS, TSSK2, TTC39A, UCN, USP9X, VASH2, VASP, VCX2, VDAC3, WEE1, XKR8, ZFTRAF1, ZNF205-AS1, ZNF268, ZNF280B, ZNF428, ZNF528, ZNF639, ZNF74

Down-regulated or lower (300):
ABCB9, ACP1, ADAM2, ADAM20, ADAM7, AKAP8, ALDOAP2, ALX1, ANP32CP, ANXA13, ANXA9, AP5S1, ARF4, ARFGAP2, ARID4B, ARIH2, ASIP, ATP12A, ATP1A1, ATXN7L1, AUNIP, AURKC, B4GALT3, BACE1, BCOR,
BDKRB2, BECN1, BLMH, BMP1, BMP10, BMS1, BSCL2, BTN1A1, C11orf58, CAMK2G, CAPRIN1, CASP8, CAT, CBX8, CCDC134, CCDC9, CCNT1, CD28, CDCA4, CDH18, CDK18, CEACAM8, CEBPA, CELSR1, CENPN,
CEP104, CEP97, CFAP298, CHD9, CLCC1, CLEC16A, CLEC1A, CLEC1B, CLUHP3, CNGB3, CNIH1, CNTNAP1, COG2, COL1A1, COMMD4, COPS6, COX4I1, CRBN, CRTAM, CTNNA2, CTSL, CUL3, CYP2J2, CYTH3, DAB2,
DCLRE1B, DDX10, DDX23, DDX28, DEDD, DHX15, DLEU1, DMTF1, DNM2, DOCK2, DOLK, DPH5, DPM2, EEF1E1, EIF3B, ENDOG, EPHB2, EPOR, EXO1, EXOSC4, FAM216A, FBXO5, FERRY3, FIS1, FOXN1,
FZD2, FZD7, G6PC3, GAL, GAPVD1, GBE1, GFPT2, GLG1, GLS, GNB1, GNL3LP1, GPX5, GRAMD1B, GRHPR, GRM8, GTF3C2, GUCA1A, H2BC10, HIPK1, HIPK3, HIVEP3, HMGN5, HOXA1, HPGD, HS3ST3B1,
IGH, IKZF4, IL1RAPL1, INSL4, INTS12, IPPK, IRF4, ITPKC, ITPR2, JMJD6, KAT7, KCNA2, KCNJ3, KDELR2, KIR3DX1, KLK6, KRT37, LAD1, LDHB, LEF1, LIMD1, LINC03124, LMF1, LPCAT3, LRP10,
MAB21L2, MAGEC1, MAGEC2, MAN1A2, MAP1LC3C, MAP7D1, MASP1, MBL1P, ME1, MED17, MLEC, MOCOS, MRM1, MYCBP, MYDGF, MYO5C, NAA16, NAB1, NCBP2, NDUFA3, NELL1, NHLH2, NOL12, NOL8, NR6A1,
NRBF2, OTULINL, OXLD1, PALS1, PAPOLA, PARD6B, PEF1, PGGT1B, PGRMC1, PHACTR2, PIGT, PLA2G2D, PLAA, PLCD1, PLD1, PLEKHG6, PLIN3, PLSCR1, PNP, PNPO, POLA2, POLG2, POLR2K, POLR3D, POLR3F,
PRAF2, PRDM2, PRDM5, PREP, PRKAR2A, PRR5, PRSS21, PUM3, PXN, R3HCC1L, RAMP3, RASL12, RBFA, RCC1L, RCN1, RDH8, RERE, REST, RNF121, RNFT1, RPL13P5, RPL37, RPS17, RRP12, RRP8,
SARS2, SBNO1, SCAMP2, SCARB1, SCEL, SDHC, SEC61B, SELENBP1, SEMA7A, SERPINB1, SERPINH1, SFRP1, SHQ1, SIGLEC6, SIKE1, SKIC8, SLC16A6, SLC17A1, SLC19A3, SLC1A6, SLC22A2, SNU13, SNX11, SNX17, SORT1,
SPCS3, SPINT3, SPTLC1, STK32B, STN1, SUPT20H, SYNGR1, TBC1D16, TBC1D4, TBXT, TES, TFB2M, TGFBI, THUMPD2, TKT, TMBIM1, TMCO1, TMED5, TMEM109, TMEM33, TMEM41B, TMEM50A, TMPRSS11E, TMX4, TNFRSF17,
TNFRSF4, TNK1, TP53BP2, TRAK2, TRAPPC14, TRMO, TSC1, TSPAN4, TYK2, UBAP1, UBIAD1, ULK4, USP15, USP9Y, UTP14A, VDAC1, VDR, WIPF1, XBP1, XPO1, YIF1A, YTHDC1, ZDHHC24, ZNF197, ZNF835

Gene set: GPR84 knockdown 96h A375
